Organism: Homo sapiens
Source: Enrichr library LINCS L1000 Chem Pert
Set type: genes differentially expressed after treatment with a drug or compound
Resource: https://clue.io/

Up-regulated or higher (48):
AASS, ABCA4, ABHD2, ADH5, APC2, BIRC2, BMAL1, C19orf53, C6orf62, CACNA1G, CASC3, CD163, CDC42EP1, CEP76, CHD3, COLGALT2, CPD, CRELD2, DCK, DNAH17, DTNA, EPS8L2, ERAL1, FAIM, FBXL12,
FLJ42627, GRN, GTF2H3, HAVCR1, HTR3A, IFT122, KCNJ12, KDELR2, KIR2DS5, KIR3DL1, LIMCH1, LMO4, NKAPD1, NR3C2, NR4A3, PLCE1, PRPF18, SDHB, STIMATE, TANK, TGM1, TLCD3A, UTP25

Down-regulated or lower (31):
- AFF1 (ALF transcription elongation factor 1)
- ARHGAP25 (Rho GTPase activating protein 25)
- ATP2B1 (ATPase plasma membrane Ca2+ transporting 1)
- ATP5MJ (ATP synthase membrane subunit j)
- ATP8A1 (ATPase phospholipid transporting 8A1)
- BABAM2 (BRISC and BRCA1 A complex member 2)
- BAHCC1 (BAH domain and coiled-coil containing 1)
- BEX4 (brain expressed X-linked 4)
- DAXX (death domain associated protein)
- DDX23 (DEAD-box helicase 23)
- DENR (density regulated re-initiation and release factor)
- ESRRA (estrogen related receptor alpha)
- FBXO38 (F-box protein 38)
- IARS2 (isoleucyl-tRNA synthetase 2, mitochondrial)
- IL12A (interleukin 12A)
- IL17RC (interleukin 17 receptor C)
- NUS1P3 (NUS1 pseudogene 3)
- OR10J1 (olfactory receptor family 10 subfamily J member 1)
- PIN1P1 (peptidylprolyl cis/trans isomerase, NIMA-interacting 1 pseudogene 1)
- PTPN1 (protein tyrosine phosphatase non-receptor type 1)
- RECK (reversion inducing cysteine rich protein with kazal motifs)
- SRCAP (Snf2 related CREBBP activator protein)
- TP53BP1 (tumor protein p53 binding protein 1)
- ZNF787 (zinc finger protein 787)
- ZNF821 (zinc finger protein 821)
- ZNF83 (zinc finger protein 83)
- ZNF862 (zinc finger protein 862)
- ZNHIT3 (zinc finger HIT-type containing 3)
- ZSCAN12 (zinc finger and SCAN domain containing 12)
- ZYX (zyxin)
- ZZEF1 (zinc finger ZZ-type and EF-hand domain containing 1)

Gene list: CPC009 HA1E 6H-BRD-K49094915-10.0
